Benztropine (mesylate)_LOX-IMVI
Homo sapiens, Harmonizome dataset Tahoe Therapeutics Tahoe 100M Perturbation Atlas

Benztropine (mesylate) perturbation in LOX-IMVI cell line (Tahoe Therapeutics)

Set type: drug perturbation
Association: gene-drug perturbation associations by differential expression of gene following drug perturbation
Measurement: gene expression by RNA-seq

Increased expression (100):
GAPDH, AHNAK, ACTG1, SAMD4A, EEF1A1, RPS8, EIF4G2, HSPA8, RPS12, MT2A, ELL2, KLF7, RPL12, NPM1, FLNA, VCL, STAT1, LOC112694756, RPS2, EEF2, RPL26, MCTP1, HNRNPA2B1, RPL23, BNIP3,
ZNF292, RPL11, FTL, NAP1L1, SMAD3, RPS27A, MYH9, RPL17-C18orf32, POLR2A, ASPH, RPL36, EXT1, FTH1, RPL28, SPRED1, NUP58, EIF4A2, RPL13A, SRRM2, RPL6, BCAR3, KDM3A, RPL38, ITGB1, RPL35A,
RPL19, RPS3, NUFIP2, CCN2, RTN4, MARCHF6, RIGI, NCKAP1, CRIM1, NEDD4L, DDAH1, EPB41L2, RACK1, ANKRD12, ATP13A3, TPT1, TEX10, TRIO, EIF3H, TSC22D2, ADAM19, GLS2, WDR43, NAV1, PFKFB3,
ASCC3, YBX1, PALM2AKAP2, USP15, RAD21, CLIC1, EPG5, EIF3E, RPLP0, TPM3, H1-0, DCBLD2, PRKCE, OSBPL8, RPL35, CALD1, CYRIB, ANKRD11, SPAG9, TFRC, RPLP2, HIVEP2, ANXA2, PHF3, STK17A

Decreased expression (100):
VIM, TMSB10, MMP12, LSAMP, EGR1, PLEKHA5, SLC8A1, PHACTR1, CALM1, LDHA, ADAMTS6, PRKG1, TPM4, CDH13, HMGA1, JMJD1C, C2CD2, JUN, FN1, HAS2, ERRFI1, SAMD3, SRGAP1, VDAC1, USP34,
BTG1, LIMCH1, ADAMTS1, ANK3, MCL1, ENO2, SIPA1L3, TAOK1, PKM, PTPRG, MAPKAP1, ESM1, P4HB, KCNMA1, ZFP36L1, BPTF, MSN, ATRX, SLC38A2, PTK2, MAP4, MAP3K7CL, TXNRD1, FOXP1, IGF2BP3,
DIAPH2, LOC102724023, HSP90B1, PHLDA1, MAP3K20, CDK6, CCT8, ATXN2, JARID2, MYADM, ITGA6, PCBP2, AKAP12, VMP1, HSPA5, WWC1, BIRC6, ABL2, PTPRK, P4HA1, PITPNC1, SCD, ESYT2, ZNF609, IGF2BP2,
POTEF, NAV3, CACNA2D1, MACF1, TENM2, RND3, CXCL8, SEPTIN10, ARHGAP18, HSP90AA1, LIMS1, WASF2, DOCK4, CNOT2, RBPJ, MSANTD3, HNRNPU, SERINC3, TOMM20, ATM, DNER, REV3L, NBEAL1, TM4SF1, MYO10
